# ARRDC4

Organism: Homo sapiens
Source: CM4AI KOLF21J CRISPRi Gene Perturbation Atlas, Harmonizome

Up-regulated genes (186):
ABRA, ACBD6, ACOT6, ADRB2, ALOXE3, ANGPTL8, ANXA2R, ART1, AVP, B3GALT2, BDKRB1, BLTP3B, C13orf46, C17orf58, C18orf54, C18orf63, C2orf78, CALHM5, CCN3, CCR9, CD34, CDC37, CES5A, CHRNA1, CHRNB2,
CNR2, COX7B2, CPSF2, CRTAM, CRYAA, CRYGN, CYP4B1, CYS1, DDX4, DLK2, DMRT2, DMRTC1, DUSP29, EPPIN, FAM135B, FANCB, FCN3, FGFBP1, FNDC1, FOXA2, FOXC2, GAD1, GATA6, GBP6, GBX2,
GCKR, GIPC3, GJD2, GLT6D1, GNAT1, GPBAR1, GPC1, GPR78, GPT, GREP1, GRM2, GSC, GSPT2, GUCY1A1, GZMM, H2BC12L, HBA1, HCN3, HEATR6, HES7, HIC1, HLA-DQA1, HOPX, HSPBP1, IL19,
IMPG2, ITPA, JPH4, KAZALD1, KCNA1, KCNA7, KCNF1, KCNK3, KCNT1, KDELR2, KIF12, KRT15, KYNU, LGR5, LIPK, LMO1, LOC107986837, LOC124900192, LOC124903372, LONRF3, LRCOL1, MAB21L2, MAB21L3, MAST3, MC5R,
MDFIC2, MICU3, MISP, MLH1, MLN, MMP10, MSH2, MTMR11, MUC5B, NANOS2, NIM1K, NKPD1, NLRP5, NLRP9, NOX3, NPFF, NPHS2, NPIPB9, NTRK1, OLIG2, OOSP3, OPALIN, OR4D9, OR56A3, OR56A4,
OR6C76, OR7C1, OR9Q1, OSM, PAX7, PCDHGB5, PDE1B, PGA5, PLEKHG4, PLXNA2, PNISR, PPIP5K2, PRELP, PRPF6, PRSS54, PTGDR2, PTP4A1, RASAL3, RFPL3, RGPD3, RNF166, RORC, RPS7, SCNN1B, SDSL,
SELENON, SEMA6B, SLC25A41, SLC37A2, SLC38A9, SPAG6, SPATA1, SPCS1, SPHK2, SPHKAP, SPINK9, STMN4, STX11, TAF13, TAS2R50, TBX1, TBXA2R, TEX101, TEX53, TFAP2A, TIMM13, TMPRSS3, TREML2, TRPV6, UBA2,
UBQLN2, UCP3, UNC13C, USP38, VCX3A, ZC3H11D, ZCCHC10, ZDHHC16, ZNF208, ZNF560, ZNF582
